Set: CPC009 MCF7 24H-celecoxib-10.0
Species: Homo sapiens
Database: Enrichr library LINCS L1000 Chem Pert
Set type: genes differentially expressed after treatment with a drug or compound
Resource: https://clue.io/

Up-regulated or higher (49):
- NR4A1 (nuclear receptor subfamily 4 group A member 1)
- CCKBR (cholecystokinin B receptor)
- CLEC1B (C-type lectin domain family 1 member B)
- ALDOA (aldolase, fructose-bisphosphate A)
- KDR (kinase insert domain receptor)
- ASGR2 (asialoglycoprotein receptor 2)
- MBNL1 (muscleblind like splicing regulator 1)
- FGA (fibrinogen alpha chain)
- SHTN1 (shootin 1)
- CCND2 (cyclin D2)
- IFT122 (intraflagellar transport 122)
- PIP4K2C (phosphatidylinositol-5-phosphate 4-kinase type 2 gamma)
- CDYL (chromodomain Y like)
- APAF1 (apoptotic peptidase activating factor 1)
- CACNA1I (calcium voltage-gated channel subunit alpha1 I)
- IL16 (interleukin 16)
- APOC4 (apolipoprotein C4)
- DAPK1 (death associated protein kinase 1)
- SERPINA6 (serpin family A member 6)
- PAGR1 (PAXIP1 associated glutamate rich protein 1)
- CLN8 (CLN8 transmembrane ER and ERGIC protein)
- ADCY1 (adenylate cyclase 1)
- ATP6V1E1 (ATPase H+ transporting V1 subunit E1)
- AGAP2 (ArfGAP with GTPase domain, ankyrin repeat and PH domain 2)
- ATXN2L (ataxin 2 like)
- PTK2B (protein tyrosine kinase 2 beta)
- SPICE1 (spindle and centriole associated protein 1)
- ANKRA2 (ankyrin repeat family A member 2)
- DDB1 (damage specific DNA binding protein 1)
- ART3 (ADP-ribosyltransferase 3 (inactive))
- GAA (alpha glucosidase)
- GATA3 (GATA binding protein 3)
- AAGAB (alpha and gamma adaptin binding protein)
- BHMT (betaine--homocysteine S-methyltransferase)
- BRCA2 (BRCA2 DNA repair associated)
- COBL (cordon-bleu WH2 repeat protein)
- FAM234B (family with sequence similarity 234 member B)
- BNC2 (basonuclin zinc finger protein 2)
- APEH (acylaminoacyl-peptide hydrolase)
- CDK6 (cyclin dependent kinase 6)
- ASMTL (acetylserotonin O-methyltransferase like)
- WFDC8 (WAP four-disulfide core domain 8)
- SNHG20 (small nucleolar RNA host gene 20)
- CASP10 (caspase 10)
- ATOSB (atos homolog B)
- SIGLEC8 (sialic acid binding Ig like lectin 8)
- CEP104 (centrosomal protein 104)
- PPP2R5B (protein phosphatase 2 regulatory subunit B'beta)
- KCNS3 (potassium voltage-gated channel modifier subfamily S member 3)

Down-regulated or lower (90):
A4GALT, ABI2, ADCY2, ADGRB1, ADSS2, AGER, AGL, AGPAT1, AKAP17A, ALDH3B1, ALMS1, ALOXE3, ANXA11, AP1M2, APC2, APOOL, ARHGEF18, ARID4B, ARL4C, ASS1, BACE2, BAHD1, BCLAF1, BLMH, BMP7,
BRD4, CA5BP1, CASP2, CCHCR1, CCT3, CD207, CD33, CD7, CDK19, CIB2, CIRBP, CMPK1, COL11A2, COPS8, CPNE3, CREB3L1, CSGALNACT2, CTNND1, CXCR3, DAB2, DLEC1, DNPH1, DOCK6, DPT, DR1,
DTNA, EBF2, EBP, EPB41L1, ETF1, FLI1, FNDC3A, GH1, HADH, HAVCR1, HDC, HMGCR, IFI44L, IL22RA1, ITGA10, ITGA8, LLPH, LSR, METRN, MRPS16, NALF2, PCMT1, PDIA3, PEX11A, PIN1,
PLXND1, PYGL, RAD9A, RAI14, TFDP1, TICAM1, TMCO1, TPD52L2, TSPAN6, UFM1, WASHC4, WIPI1, WNT6, XPNPEP2, ZNF586
